# CPC002 HA1E 6H-metoprolol tartrate-10.0

Organism: Homo sapiens
Source: Enrichr library LINCS L1000 Chem Pert
Set type: genes differentially expressed after treatment with a drug or compound
Resource: https://clue.io/

Up-regulated or higher (99):
AASS ABI2 ACAA2 ACD ADAM17 AKR1B1 APMAP ARID4B ARSD CALU CAPG CBLL1 CCL5 CCND1 CCND2 CDC14B CEP76 COLGALT2 COPS7B COPS8 COPZ1 DCSTAMP EHMT1 ENDOU ENPP1
EPHX2 FBXO9 GAPDH HFE HLA-DRA HMBS HNRNPAB HTR5A IDUA IGHM IGHMBP2 IGKC IGSF3 IL12A IL16 IMPG1 INO80B IQSEC3 ITCH ITGA4 ITGA7 ITGB1BP1 ITM2B ITPK1 JUN
KAZN KCNK5 KIF18B KLHL9 LAMB4 LAMP2 LAP3 LSM14A MARS1 MLEC MSX1 NEMP1 NFKBIB NOX1 NOX4 NPEPL1 NPHS1 NPRL3 NR4A2 NR4A3 NRXN2 NVL OSBPL7 PDE4DIP PHKA1
PRAMEF11 PRNP PRPF18 PRR14 PTMA RASGRP2 REEP4 RELB RPA1 RREB1 SIGLEC8 SLC25A13 SMYD3 TAFAZZIN TAPBPL TBC1D1 TCF12 TEAD3 TXNRD1 WASHC4 YME1L1 ZBTB24 ZNF148 ZNF407

Down-regulated or lower (35):
- BEX4 (brain expressed X-linked 4)
- FXR1 (FMR1 autosomal homolog 1)
- DSG2 (desmoglein 2)
- EML3 (EMAP like 3)
- CSPG4 (chondroitin sulfate proteoglycan 4)
- TLE1 (TLE family member 1, transcriptional corepressor)
- ARHGAP25 (Rho GTPase activating protein 25)
- DOCK6 (dedicator of cytokinesis 6)
- CLNS1A (chloride nucleotide-sensitive channel 1A)
- ATG3 (autophagy related 3)
- CYP1A1 (cytochrome P450 family 1 subfamily A member 1)
- BCL7A (BAF chromatin remodeling complex subunit BCL7A)
- UBE3B (ubiquitin protein ligase E3B)
- BABAM2 (BRISC and BRCA1 A complex member 2)
- RAE1 (ribonucleic acid export 1)
- ADCY2 (adenylate cyclase 2)
- HEBP2 (heme binding protein 2)
- CSNK2A1 (casein kinase 2 alpha 1)
- GMIP (GEM interacting protein)
- CPNE6 (copine 6)
- CPS1-IT1 (CPS1 intronic transcript 1)
- CSGALNACT2 (chondroitin sulfate N-acetylgalactosaminyltransferase 2)
- DOCK5 (dedicator of cytokinesis 5)
- ABHD5 (abhydrolase domain containing 5, lysophosphatidic acid acyltransferase)
- CCNH (cyclin H)
- DYNLL1 (dynein light chain LC8-type 1)
- DEPDC5 (DEP domain containing 5, GATOR1 subcomplex subunit)
- CAPRIN2 (caprin family member 2)
- CACNB1 (calcium voltage-gated channel auxiliary subunit beta 1)
- ZNF783 (zinc finger protein 783)
- FAM163A (family with sequence similarity 163 member A)
- NMT1 (N-myristoyltransferase 1)
- CIB2 (calcium and integrin binding family member 2)
- ZNHIT2 (zinc finger HIT-type containing 2)
- ASAP3 (ArfGAP with SH3 domain, ankyrin repeat and PH domain 3)
